# LJP009 MCF7 24H-ON-01910-0.12

Organism: Homo sapiens
Source: Enrichr library LINCS L1000 Chem Pert
Set type: genes differentially expressed after treatment with a drug or compound
Resource: https://clue.io/

Up-regulated or higher (109):
ABCC3, ACSL1, ACTC1, ACTG2, ACTN1, ADORA2B, AKAP8L, ANGPT1, APOLD1, AREG, ARL4A, AURKA, AXIN1, BAG2, BEX1, BRD4, CALM1, CAPN2, CCN1, CCN2, CDC20, CDK5RAP3, CDKN1A, CERS6, CLGN,
COCH, CP, CSRP2, CTSL, CXCL1, CYP3A5, DACH1, DAXX, EFEMP1, EFHC1, EPHA2, F13A1, FGF13, FOSL1, FSCN1, GABRE, GADD45A, GCLC, GDF15, GOLGA8A, GRWD1, GSTT1, H2BC21, HBEGF, ID1,
IFI30, IGHM, IL7R, INHBB, JMJD6, KIF20A, KLK2, KRT5, LGALS4, MNDA, MT1G, MT1H, MT1HL1, MT1X, NELL2, NETO2, NPTX2, NTS, OLFM4, P3H2, PCCA, PCSK1N, PHLDA1, PHLDA2, PI3,
PLBD1, PLCB4, PLK2, PPL, PPP1R13B, PRKAR2B, PRR7, RABEP2, RHOB, RND3, RNF11, RRAS2, RTN4, RUBCNL, S100A8, SFN, SLC6A8, SMARCA4, SOX11, SPRR1A, TARP, TBC1D8, TCL1A, TFAP2A, TIMP1,
TMC5, TMEM158, TPM1, TPM2, TUBB2A, TUBB2B, USP48, ZDHHC11, ZNF91

Down-regulated or lower (110):
CGRRF1, TFF3, AHNAK2, TOPBP1, UBE2A, CCNF, DNAJC12, MCM2, TFF1, RAD51AP1, DAZAP2, ISLR, SFTPA2, SFRP4, HSPA1A, PLAT, GATA3, PDLIM1, GPNMB, ARMCX2, NUSAP1, UBE2C, UCP2, ESR1, MAGED1,
RRM2, PBX1, YKT6, ASRGL1, TRAM1, RFC3, MUC16, LMCD1, GOLGA7, MCM6, CRYL1, SLC24A3, FBXL12, PAIP1, CDK1, VLDLR, NREP, TMT1A, TYMS, ARMCX6, FIS1, ITM2A, RNASE4, NVL, MXRA5,
TMPO, RAB2A, SELENOP, GINS2, ARMCX3, MYO1D, ASPN, WFDC2, EIF2AK2, TSPAN6, TMED10, GALNT3, MTHFD2, GINS1, CDCA4, CILP, FGG, LOC100505650, CADM1, SPINK1, THBS2, SKP1, PACSIN3, SLC29A1, AKR7A2,
CXCL14, TOP2A, FGF1, ADH5, IFIT1, DEPTOR, CDK2, CDC6, C3, TFPI2, PPIF, GLS, SCGB2A1, ZWINT, PDGFRL, CHEK2, KRT19, HADH, PLEKHF2, EAPP, PXMP2, NET1, AKR1C3, MBP, PRELP,
VGLL4, CTSK, RFC5, PCLAF, GATM, CCNE2, TXNDC9, ISOC1, HSD17B12, DTL
